Docetaxel (Trihydrate)_CFPAC-1
Homo sapiens, Harmonizome dataset Tahoe Therapeutics Tahoe 100M Perturbation Atlas

Docetaxel (Trihydrate) perturbation in CFPAC-1 cell line (Tahoe Therapeutics)

Set type: drug perturbation
Association: gene-drug perturbation associations by differential expression of gene following drug perturbation
Measurement: gene expression by RNA-seq

Increased expression (100):
- HSP90AA1 (heat shock protein 90 alpha family class A member 1)
- IGFBP3 (insulin like growth factor binding protein 3)
- MYH9 (myosin heavy chain 9)
- MKI67 (marker of proliferation Ki-67)
- TNIP1 (TNFAIP3 interacting protein 1)
- FLNA (filamin A)
- SRRM2 (serine/arginine repetitive matrix 2)
- SAMD4A (sterile alpha motif domain containing 4A)
- APLP2 (amyloid beta precursor like protein 2)
- LAMC2 (laminin subunit gamma 2)
- TPM3 (tropomyosin 3)
- VEGFA (vascular endothelial growth factor A)
- HNRNPA2B1 (heterogeneous nuclear ribonucleoprotein A2/B1)
- RPS12 (ribosomal protein S12)
- EIF5 (eukaryotic translation initiation factor 5)
- NPM1 (nucleophosmin 1)
- HIVEP2 (HIVEP zinc finger 2)
- CENPF (centromere protein F)
- MX1 (MX dynamin like GTPase 1)
- RPL3 (ribosomal protein L3)
- DNAJC5 (DnaJ heat shock protein family (Hsp40) member C5)
- PPP1R15A (protein phosphatase 1 regulatory subunit 15A)
- HNRNPA1 (heterogeneous nuclear ribonucleoprotein A1)
- HSP90AB1 (heat shock protein 90 alpha family class B member 1)
- HDGF (heparin binding growth factor)
- DCBLD2 (discoidin, CUB and LCCL domain containing 2)
- SFPQ (splicing factor proline and glutamine rich)
- RPS17 (ribosomal protein S17)
- ARHGAP26 (Rho GTPase activating protein 26)
- TUBA1B (tubulin alpha 1b)
- HUWE1 (HECT, UBA and WWE domain containing E3 ubiquitin protein ligase 1)
- EEF2 (eukaryotic translation elongation factor 2)
- HDAC9 (histone deacetylase 9)
- TGM2 (transglutaminase 2)
- PLEC (plectin)
- MCL1 (MCL1 apoptosis regulator, BCL2 family member)
- MUC16 (mucin 16, cell surface associated)
- BAZ1A (bromodomain adjacent to zinc finger domain 1A)
- MACF1 (microtubule actin crosslinking factor 1)
- CCNL1 (cyclin L1)
- NRG3 (neuregulin 3)
- HSPA8 (heat shock protein family A (Hsp70) member 8)
- IFI27 (interferon alpha inducible protein 27)
- KYNU (kynureninase)
- PCDH1 (protocadherin 1)
- DSPP (dentin sialophosphoprotein)
- IFIT1 (interferon induced protein with tetratricopeptide repeats 1)
- IFIT2 (interferon induced protein with tetratricopeptide repeats 2)
- RPS2 (ribosomal protein S2)
- TUBB4B (tubulin beta 4B class IVb)
- LPP (LIM domain containing preferred translocation partner in lipoma)
- HMGA2 (high mobility group AT-hook 2)
- PKM (pyruvate kinase M1/2)
- MSN (moesin)
- SPTBN1 (spectrin beta, non-erythrocytic 1)
- APOL1 (apolipoprotein L1)
- C3 (complement C3)
- KTN1 (kinectin 1)
- CALM2 (calmodulin 2)
- ITGB8 (integrin subunit beta 8)
- EEF1A1 (eukaryotic translation elongation factor 1 alpha 1)
- VMP1 (vacuole membrane protein 1)
- SPTAN1 (spectrin alpha, non-erythrocytic 1)
- FOSL1 (FOS like 1, AP-1 transcription factor subunit)
- LAMB1 (laminin subunit beta 1)
- SUPT16H (SPT16 homolog, facilitates chromatin remodeling subunit)
- RPL5 (ribosomal protein L5)
- PEG10 (paternally expressed 10)
- NFE2L1 (NFE2 like bZIP transcription factor 1)
- ZC3H12C (zinc finger CCCH-type containing 12C)
- DOCK1 (dedicator of cytokinesis 1)
- CSNK1A1 (casein kinase 1 alpha 1)
- GRB10 (growth factor receptor bound protein 10)
- SAMD9 (sterile alpha motif domain containing 9)
- STMN1 (stathmin 1)
- NFKB1 (nuclear factor kappa B subunit 1)
- EIF3A (eukaryotic translation initiation factor 3 subunit A)
- PNN (pinin, desmosome associated protein)
- ZBTB20 (zinc finger and BTB domain containing 20)
- CFB (complement factor B)
- IFIT3 (interferon induced protein with tetratricopeptide repeats 3)
- SLCO4A1 (solute carrier organic anion transporter family member 4A1)
- DST (dystonin)
- THSD4 (thrombospondin type 1 domain containing 4)
- RPL21 (ribosomal protein L21)
- SET (SET nuclear proto-oncogene)
- SSRP1 (structure specific recognition protein 1)
- TOP2A (DNA topoisomerase II alpha)
- MUC5AC (mucin 5AC, oligomeric mucus/gel-forming)
- SIPA1L1 (signal induced proliferation associated 1 like 1)
- H2BC5 (H2B clustered histone 5)
- EIF4G1 (eukaryotic translation initiation factor 4 gamma 1)
- RSAD2 (radical S-adenosyl methionine domain containing 2)
- RPL37A (ribosomal protein L37a)
- XRCC5 (X-ray repair cross complementing 5)
- DOCK5 (dedicator of cytokinesis 5)
- DUOX2 (dual oxidase 2)
- SLK (STE20 like kinase)
- KPNA4 (karyopherin subunit alpha 4)
- ARHGAP21 (Rho GTPase activating protein 21)

Decreased expression (100):
ERO1A, MT2A, HSPA5, MT1X, HSP90B1, GAPDH, PTMA, TMSB10, NAMPT, NPEPPS, LAMB3, TSC22D2, EIF1, ANXA2, WSB1, ATP1B1, FTL, HIF1A, RAB1A, TPT1, COXFA4L3, RBM39, SEMA4B, NDRG1, FNDC3B,
PGK1, B2M, RBPJ, MMP7, AKAP12, RPLP1, KDM5B, FAM13A, OGA, TM4SF1, CCNY, RPL35A, KDM3A, CD55, ITGB1, PJA2, HLA-B, CD2AP, H1-0, AHNAK, MARCHF6, SLC25A36, TANC2, BZW1, FTH1,
PDIA3, TOP1, FUT8, RIOK3, LDHA, RTN4, RLF, NT5C2, SLC5A3, CTNND1, CXCL8, HMGA1, UGCG, PTPN14, INPP4B, ARL6IP1, WDR45B, SLC38A1, LMAN1, TMEM263, MARCKS, PABPC1, PTPN12, GFPT1, KANSL1,
TMEM123, RAB6A, LMO7, GNAS, ACBD3, ELL2, SEC31A, TXNIP, IFI16, IER3, STRN3, MINDY2, YME1L1, MEF2A, UBE2D3, DSG2, ARID4B, VEZT, CSTB, EREG, FAM162A, ZNF292, SMURF1, AP3B1, MAP1LC3B
